Organism: Homo sapiens
Source: Enrichr library RummaGEO DrugPerturbations 2025
Set type: genes differentially expressed after treatment with a drug or compound
Resource: https://rummageo.com/

Up-regulated or higher (743):
AACS AASDHPPT ABAT ABCB10 ABCE1 ABHD10 ABHD13 ABI2 ACAA2 ACADSB ACTL6A ACTR2 ACVR2A ADIPOR2 ADSS2 AFG3L2 AGA AGPAT5 AGTPBP1 AIMP1 AK1 AKAP7 AKR1B10 ALDH9A1 ALG10B
ALG5 ALG8 AMFR ANP32A ANP32E AP3B1 AP3M1 API5 APTX ARG2 ARK2N ARL6IP1 ARL6IP5 ARL8B ARLN ARMC1 ARV1 ASPH ATAD1 ATG4C ATG5 ATL2 ATL3 ATP5F1A ATP5F1C
ATP6AP2 ATPAF1 ATXN10 AZIN1 B4GALT4 BAG4 BCL2L13 BECN1 BIRC5 BLOC1S5 BORA BTN3A3 BZW1 C11orf58 C12orf60 C1GALT1C1 C1QBP C3orf38 C5orf15 C6orf62 CACYBP CALU CANX CAPZA1 CAPZA2
CASP6 CBR4 CBX3 CCDC25 CCDC47 CCT2 CCT3 CCT4 CCT5 CCT6A CCT7 CCT8 CCZ1B CD164 CD59 CD9 CD99 CDC123 CDC23 CDC42SE2 CDC50A CDK1 CENPH CENPW CEPT1
CETN3 CFAP20DC CFAP36 CFDP1 CHMP2B CHPT1 CHURC1 CMAS CMPK1 CMTM6 CNIH1 CNN3 CNOT8 COASY COMMD8 COPB2 COPS4 COPS8 COX15 COX6B1 COX7A2L CPSF2 CPSF3 CPVL CRIPT
CRTAP CRYZL1 CSE1L CSNK2A2 CTPS2 CTSV CUL1 CUTA CYB5B CYCS CYP2J2 DBI DCAF17 DCP2 DCUN1D1 DDOST DDRGK1 DDX10 DEGS1 DEK DERL1 DHX29 DKK3 DNAAF10 DNAJA2
DNAJB11 DNAJC5 DNAJC7 DPH5 DPH6 DPM1 DRAM2 DSG2 DSTN EBAG9 EBNA1BP2 EED EEF1A1 EEF1B2 EIF1AX EIF2AK1 EIF2B3 EIF2S3 EIF3E EIF3J EIF3K EIF3M EIF4B EIF4E EIF4E1B
EIF4E2 EIF4E3 EIF5 EIF5B ELAC1 ELMOD2 ELOVL1 ELOVL6 EMC7 ENPP1 ERO1A ERP44 EXOSC3 F11R F2RL1 FAF1 FAM187A FARSB FASTKD3 FBXL5 FBXO3 FEZ2 FIG4 FIP1L1 FKBP4
FOXB1 FPGT FRG1 FUCA1 FUNDC2 FUT8 FYTTD1 G3BP1 G3BP2 GALNT1 GCFC2 GCH1 GDI2 GFM2 GGH GINM1 GINS1 GLO1 GMFB GMPS GNAI1 GNAI3 GNB4 GNG10 GOLPH3
GOLT1B GON7 GPCPD1 GPM6A GPR75-ASB3 GRPEL2 GRSF1 GTF2H4 GTF3C3 GYG1 H2AZ1 H3-3B HADHB HAT1 HBS1L HDAC2 HDAC8 HDGF HDGFL2 HDIP1 HELLS HEPACAM2 HEXB HIGD1A HINT3
HLA-E HMGB1 HMGN1 HMGN5 HNRNPA1 HNRNPA2B1 HNRNPC HPRT1 HS2ST1 HSD17B11 HSDL2 HSF2 HSP90AA1 HSP90B1 HSPA5 HSPD1 HTATSF1 IARS2 IL17D IL1RAPL2 ILF2 IMPDH2 INSIG2 INTS12 INTS13
IPO11 IPO5 ISOC1 ITFG1 ITGB1 ITGB1BP1 ITM2B JAGN1 JPT2 KARS1 KATNBL1 KCNG3 KDM1A KICS2 KLF9 KLHL23 KPNA2 L2HGDH LARS1 LCN10 LDHA LDHB LDHD LDLR LEPROTL1
LGALSL LGR4 LIN7C LLPH LMBRD1 LRPPRC LRR1 LRRC8E LYPLA1 MACROH2A2 MAD2L1 MAGOHB MAGT1 MAIP1 MAK16 MANBA MAP2K6 MCCC2 MCMBP MED28 MED4 METAP1 METAP2 METTL15 METTL9
MFGE8 MGST1 MIF4GD MIPEP MLLT11 MMGT1 MMUT MOB1A MOB4 MOGAT2 MORC4 MORF4L1 MORF4L2 MPHOSPH6 MPZL1 MRPL3 MRPL30 MRPL33 MRPL35 MRPL42 MRPL47 MRPS10 MRPS17 MRPS22 MRPS23
MRPS27 MRPS31 MRPS9 MSH2 MTARC1 MTCH2 MTHFD1 MTREX MTX2 MYCBP2 MYL12A MYL12B MZT1 NAA50 NAB1 NAMPT NAP1L1 NAT8 NCBP2 NCOA4 NDC1 NDFIP1 NDFIP2 NDRG3 NDUFA5
NDUFA6 NDUFA9 NDUFB5 NDUFV2 NFYB NIFK NKAPD1 NMD3 NOL10 NPEPPS NRAS NSA2 NSUN2 NT5C3A NUB1 NUBPL NUCB2 NUDT11 NUDT21 NUDT5 NUP133 NUS1 OARD1 OAT OCIAD1
OCIAD2 OLA1 OMA1 ORMDL1 OSTC OXCT1 PA2G4 PAAF1 PAFAH1B2 PBDC1 PCDHB11 PCLAF PCMT1 PCNP PDCL PDGFRL PDHA1 PDIA3 PDIA6 PFN2 PGK1 PGM2 PGM3 PGRMC1 PGRMC2
PHKB PIGF PIGH PIGK PIGP PIGU PIGX PIGY PINX1 PITRM1 PKM PLAA PLEKHF2 PLIN4 PLS1 PNMA8A PNO1 POC1B POGLUT2 POLE2 POLR1B POLR1D POLR1F POLR2B POLR2D
POLR2G POMP PPA1 PPIB PPID PPL PPM1A PPP1CB PPP1CC PPP2CA PPP2R5A PPP2R5C PPP6C PPT1 PRAMEF18 PRCP PRDX3 PRDX4 PRELID3B PRG2 PRIM2 PRKCI PRMT5 PRMT6 PRPF38A
PRPF38B PSENEN PSIP1 PSMA1 PSMA6 PSMC2 PSMC6 PSMD1 PSMD10 PSMD14 PSMD7 PSME3IP1 PSMG1 PSMG2 PTDSS1 PTGES3 PTMA PUS3 PWP1 PXMP2 PYURF QTRT2 R3HCC1L RAB10 RAB18
RAB1A RAB2A RAD51 RALA RAP1GDS1 RAP2A RAP2C RARS1 RBBP4 RBM3 RCAN2 RDH11 RDX RECQL REEP5 RFC2 RFT1 RFXAP RHOT1 RIMKLB RIOK2 RNASE7 RNF13 RNF168 RNF170
RNF2 RNGTT RPE RPGR RPIA RPL17-C18orf32 RPL22 RPL26 RPL27A RPL7L1 RPN1 RPS24 RSBN1 RYK SAR1A SAR1B SARAF SC5D SCAMP1 SCGB1D1 SDHB SDHC SDHD SDSL SEC11A
SEC11C SEC22A SEC23B SEC61G SEC62 SELENOF SELENOT SEM1 SEPTIN7 SERINC1 SERPINB9 SET SF3B6 SFPQ SFT2D2 SGPP1 SH3D19 SIGMAR1 SKA2 SLC11A2 SLC17A5 SLC17A8 SLC18B1 SLC19A3 SLC25A15
SLC25A17 SLC25A21 SLC30A5 SLC34A2 SLC35D2 SLC39A10 SLC39A8 SLC44A1 SLC44A3 SLC49A4 SLC71A2 SLC9D1 SLTM SMARCA1 SMNDC1 SMU1 SMYD3 SND1 SNRNP40 SNRPB2 SNRPF SNX2 SNX3 SNX6 SOAT1
SP3 SPCS2 SPCS3 SPG21 SPTLC1 SPTSSA SRFBP1 SRP54 SRP68 SRP72 SRP9 SRPK1 SRPK2 SRPRB SRSF1 SRSF3 SSBP1 SSR1 SSR3 SSX2B ST13 STAP1 STARD3NL STK26 STOM
STRN3 STX7 SUB1 SUCLA2 SUGT1 SUMO2 SURF4 SYPL1 TAF9B TAMM41 TBCA TBL1XR1 TBL2 TCF21 TCP1 TERF1 TEX10 TFAM TFRC THG1L THOC2 THUMPD1 TIMM10B TIMM21 TIMM8B
TIPIN TM7SF3 TM9SF2 TM9SF3 TMA16 TMCO1 TMED10 TMED2 TMED3 TMED7 TMEM123 TMEM135 TMEM14A TMEM237 TMEM35A TMEM50A TMEM68 TMEM98 TMPRSS4 TNFAIP8 TOMM20 TOMM22 TOMM7 TOMM70 TOR3A
TP53RK TPT1 TRAM1 TRAPPC4 TRIAP1 TRUB1 TSEN15 TSFM TSNAX TSPAN13 TSPAN2 TSPAN3 TTC27 TTC33 TTC4 TTI2 TVP23B TXLNG TXN2 TXNDC9 TYW2 TYW3 UAP1 UBE2I UBE2K
UBE2N UBE2V2 UBQLN1 UBTD2 UCHL3 UGCG UGDH UMAD1 UQCRC2 UQCRFS1 USO1 USP48 UTP18 UTP3 UTP6 UXT VDAC1 VDAC2 VDAC3 VKORC1L1 VMP1 VPS26A VRK1 VTA1 WDR3
XPO1 XRCC4 XRCC5 XRCC6 XRN2 YIPF5 YTHDC1 YWHAB YWHAE YWHAQ YWHAZ ZCRB1 ZDHHC20 ZMAT2 ZMPSTE24 ZNF490 ZNF706 ZWINT

Down-regulated or lower (839):
HDAC10, NISCH, KCND1, ISL2, CLK3, ZNF205, USP25, VILL, ZDHHC11, ATG4B, ARRDC1, FJX1, NFATC2IP, ZBTB7B, FHIP1B, TJAP1, NEB, DIP2A, CILP2, RFNG, ANXA2R, NECAB3, TMEM80, CSNK1G2, GOLGA6L9,
ZNF692, COQ8A, MAP3K9, LMNTD2, AMDHD2, NPIPA8, FHIP2B, LIME1, LOC107987479, CES3, USP35, KDM4A, CLCN2, SCRIB, CTCFL, ADAMTS2, LPIN3, CNTNAP3, DGKZ, EPHB6, DPP7, ATG2A, DVL3, PABPC1L, C4A,
NAA60, SELENOO, B4GALNT4, CLCN6, TSC22D1, TAF1C, NPHP4, SZT2, SUPT7L, ADCY6, SLC26A6, CNTNAP1, TAF8, PHETA1, ARHGAP6, PTCH2, IKBKG, ADAMTS9, MOV10, ZNF319, USP19, PROC, SMARCD3, EME2, POLGARF,
EBLN2, SPSB3, PDP2, FAM229A, RHOT2, NEURL4, FBXL8, QTGAL, XRCC3, ACAP3, REC8, CARMIL2, PKD1, MXD1, TECPR1, CCDC57, TTLL3, SLC35E2B, CCDC88C, PLD2, IDH3G, FAM193B, KHDC1, DMPK, MAPK12,
GNRH2, NEIL1, ATAT1, FBXO41, NPIPB5, FRS3, ZNF335, CEP89, DRICH1, PLA2G4B, UBR4, GABBR1, GNG13, TNPO2, ZNF333, SHC2, GPR75, TMEM44, OGT, PCBD2, CGB7, COXFA4L2, AIFM3, QRICH2, LZTS2,
DRC3, LLGL1, DENND4B, TSSK4, BRICD5, SLC9A3, WDR81, MUC20, PRR22, HSPG2, ELMO3, ATXN7L2, RECQL4, CLEC2L, MIB2, CATSPERQ, KIFC2, DUSP4, NPIPB4, TEPSIN, KLK14, EGLN2, SLC2A11, PPAN-P2RY11, LIMD1,
HELZ2, NAXD, COL27A1, ABCA7, EXOC7, TBC1D3L, NDOR1, SFSWAP, ZSWIM8, CEP164, RNF215, CFAP100, SPEG, SLC25A28, ASIC3, BMP1, HDAC5, TSTD1, ATP2A1, AMT, CCDC93, CNKSR2, HPS1, MAP3K6, ARAP1,
EMC9, SLC49A3, ESPL1, GBA2, NLRC5, STAT2, SULT1A2, FASTK, KPTN, HEXD, RELT, WDR6, ZNF587, CLIC6, BORCS8, HPS4, DZIP1L, RFLNA, CCDC39, NPDC1, VARS2, GSDMB, AOC2, PIDD1, CCDC120,
PPP1R16A, RHBDL1, TUBA4B, CEACAM19, ACCS, RBCK1, ABCA2, MAP3K3, KCNE3, DGCR8, IRX3, LTB4R, CHTF18, ATP8B3, SFXN5, GGT7, TRIO, TFE3, RFX1, WDR45, JSRP1, TMEM259, MAPK8IP3, SPPL2B, TYK2,
GTF2IRD2B, DPF1, TNK2, POLE, TACC3, SPATS2, LTK, IL9R, FBF1, LAMA5, MUS81, CHDH, WDR90, INPP5B, CRHR2, KIF7, DNASE1, GATA2, HLA-DQA1, TFR2, KSR1, RNF207, KMT2B, RNASEH2C, MNMIP1,
ATG16L2, KANTR, LENG8, VPS28, NCKIPSD, ECM1, DGCR6L, MYO19, IGSF9, ZGPAT, PHF12, SULT1A1, USP49, ABTB2, FBLL1, ZNFX1, SULT1B1, UBE2C, AP1G2, HDAC6, ANKRD13D, MCIDAS, OR51B5, YJU2B, GVQW3,
PI4KA, ZFTA, CHST5, C20orf204, BEST1, WDR55, CLCNKB, OFD1, RPS6KL1, STX1A, E2F1, RHBDF1, CDAN1, PLEKHH1, CELSR3, TEKTIP1, C2orf92, TROAP, LZTR1, MIGA2, EWSR1, PGBD4, OR2W3, IVD, GRAMD1B,
PKD1L1, LRSAM1, CDCA3, PCGF3, SLC4A3, LEKR1, KLHL17, SH2B1, FCSK, PTPRS, PLAC8L1, NBPF19, PLXNA3, NFRKB, ITGA7, ZNF497, RNF213, POMT2, ACRBP, RTEL1, CCDC78, METTL22, CCDC170, INPPL1, PLEKHG5,
SYNE2, PSG1, HOXA2, GPR27, TMPRSS4, IFT122, TRAPPC14, NR1H2, UCKL1, ACIN1, FERMT3, TMEM94, LTO1, DGKQ, TRIM38, GIT2, POLD1, CLTCL1, LRRC14, ANO8, POLR2J3, MTG1, PRSS53, ABCD4, PPM1F,
TBC1D20, MUC12, CFAP44, LTBP3, ARTN, ZKSCAN8, ZNF529, ZNF667, GPATCH2L, CHRNG, CYP1A2, ASPSCR1, HCN3, SLC16A8, PRDM15, TRIM11, CEP85, SLC25A37, CACFD1, STAG3, SCX, ASB16, ARHGEF17, DENND5A, ULK1,
SLC25A45, GATD1, RAB43, AKR7L, DDX41, RNF19B, CRTC1, PLCG1, ZBTB17, CAMTA2, AKT2, PTRHD1, RNF138, SETD6, LMBR1, PCSK7, RBBP6, NAT9, SYNGAP1, ZNF445, IGHMBP2, NPIPB7, PIEZO1, RBM5, BSN,
MLLT10, SIK3, KCNAB3, NEK8, GP1BA, PLEKHG3, CRAMP1, PLXNA1, SSH3, GOLGA1, CHKB, CPSF1, ANAPC2, VAMP1, KRTCAP3, HBA1, BRD1, WASHC1, INTS11, NPRL2, LMTK1, ZMYND10, NAA16, KMT2A, ARFGAP1,
TEP1, OTUD3, CCDC142, TRPV1, NUMA1, AMBP, DGKD, TAOK2, FCHSD1, PARP10, CYP26B1, TCEAL8, ESR2, KY, CYB5R5, NKTR, SPNS2, ABCB6, IL17RE, CEP170B, SPACA6, MAP3K15, NOTCH1, MAN2A2, ST8SIA5,
SLC39A13, CROCC, SPDYE3, GTSE1, TELO2, FKRP, KMT2C, MUTYH, DEPDC5, SUGP1, LRRC45, PML, LRP8, ZNF275, RAD9A, KRABD3, ITFG2, SIN3B, DDX51, FBXL15, CLEC4F, MZF1, TVP23A, SBNO2, SYCP2,
DCAF15, MT1F, SUGP2, E4F1, IPO13, QRICH1, RSKR, SLC26A11, PLEKHG4B, WDR83, MX2, SYMPK, PROZ, PNKP, TSPAN11, ZNF414, SEC31B, TOP3B, PAQR6, TBC1D9B, CLDN15, NBPF20, GAS2L1, ARHGAP33, NBPF8,
GDI1, RHPN1, TRMU, HLA-DOB, GOLGA6L22, CEMIP, ABTB3, STK31, SMTN, GLI4, ZNF331, CCDC102A, UAP1L1, MRPS25, MSTO1, SPIRE2, NPIPA2, CASKIN1, KMT2D, ZNF366, LTBP4, ZNF764, AARS2, MASP2, NBEAL2,
TONSL, NBPF26, MAN2C1, PPP1R13B, MC1R, UBE2O, PLA2G6, WDR27, KCNT2, SLC41A1, ARSA, AKAP17A, CLASRP, GOLGA8A, GRIPAP1, PBX4, IFFO1, CIC, TMCO6, SGSM2, EGFL8, SRPK3, ABR, TSC2, ZDHHC8,
PROM2, PELI3, STK11IP, JMJD8, TRIM41, CCDC144A, SLC7A8, PCNX3, CBFA2T2, PLXNB1, CSF1, ARL17B, FOXD4L5, ADM5, YJEFN3, AJM1, LIN7B, CYTH2, KCNC1, STARD9, ATAD3C, TRMT2A, DOK3, AP5Z1, CDK3,
IQGAP3, CUL9, PRELID3A, MXD3, GRAMD1A, CACNB1, ABCA8, CSAD, ZNF70, ARVCF, TESK1, TRPC4, ALAD, TSSK3, PHYKPL, MAGI1, PLCB3, ZNF512B, FBXW5, ZNF417, CHRNA10, CYP2D7, DVL2, CCDC157, TRIM3,
STX16, PROX2, KAT2A, USP20, SNAPC4, ZNF431, TSLIG3C, KCNIP2, HP1BP3, COLEC11, FEM1C, CFTR, HECTD4, SULT1A3, GTPBP2, MAPK7, PHACTR4, ZNF75D, CFLAR, MTA1, CC2D1A, EEIG1, UBAP1L, POU6F1, KIF18B,
NUDT17, EPG5, TMEM86B, UNKL, LRCH4, LY6G5B, CORO6, DLC1, UNC13B, GAK, ALX4, EDC4, EHMT2, ATRIP, MADCAM1, PPP1R37, MROH6, PLEKHG2, AGRN, LRWD1, CNTROB, GALT, CD37, SUN2, MYL5,
YEATS2, DXO, ITGB1BP2, ADCY1, UBE2Z, MAMDC4, PCNT, RNF123, MAP2K7, ABCC5, BRPF3, SEMA5A, NOL12, PLEKHH3, NBPF14, IDUA, AMH, FAM219B, SMG1, GOLGA2, ZNF117, PRODH, ATAD3B, CFAP119, CAPN10,
LRCH3, LYG1, IL3RA, ZBTB49, CCDC154, NPIPB3, PPP1R3F, PIGQ, CTIF, RPP21, CFAP410, SCN8A, ERCC2, GIGYF1, DDX11, FAM43B, MADD, NAB2, HAUS5, STING1, TRIM54, MICAL1, SPOUT1, SFI1, ZNF236,
ERCC1, AGAP9, MAN2B2, DOCK3, TUBGCP6, FBXL6, RBM33, ZNF503, MAPKBP1, ERMAP, LRRC56, TNRC6C, IRF9, HERC2, TCIRG1, KLHL22, MORN4, ADCK5, ZNF439, UNK, PILRB, SIRT2, KIF22, MINK1, CLASP1,
FAM174C, BRINP3, INPP5E, MDGA1, SPDYE5, MICALL2, AMPD2, DNAH1, TIGD5, ZBTB40, PCLO, PPIP5K1, NPEPL1, OSBPL7, FANCA, CDK11A, TTC32, PARP6, TUT4, TWIST2, SARS2, CHAMP1, ZNF710, PLCB4, ZGLP1,
S100A1, EYA2, CEP250, SLC4A11, FLYWCH1, CCNL1, DDTL, SLC25A34, CASS4, TOGARAM1, P4HTM, TRRAP, TMEM63A, CLIP3, C12orf57, GGA1, WDR62, ANKMY1, UVSSA, ADAMTSL5, UNC119, NRBP2, SPG7, NCBP3, HOXD4,
POLM, CCNL2, PPP6R1, ALPK3, PPP1R12C, RECQL5, CIAO3, CDK10, ZIC5, SEPTIN12, RAPGEFL1, MRNIP, FMNL2, HGS, DHDDS, SLX1A, CPT1B, GNB3, ANKHD1-EIF4EBP3, LRFN4, GON4L, NBPF12, BSDC1, PITPNM2, EZH1,
ULK3, MAU2, GRAMD4, MAP3K12, FBRSL1, DMAP1, PLEKHA7, HSF4, DRC4, ACACB, RALGDS, FZR1, SOX2, TAF6L, GOLGA8B, AGAP6, TERT, SPAG5, DMWD, POLN, STK36, KIAA0586, CALCOCO1, PCED1A, TTC31,
PACS2, TRIM73, BTAF1, UPK3BL1, DNHD1, WDR19, IL18BP, SOX1, SRRM2, DAB2IP, KDM5C, DUS1L, C21orf58, ZNF276

Gene list: GSE242290 1 V 11 GLUTATHIONE HUMAN
Study: GSE242290
